Gene list: Ciprofloxacin-450 mg/kg in Corn Oil-Rat-Liver-5d
Species: Rattus norvegicus
Database: Enrichr library DrugMatrix
Set type: genes differentially expressed in rat or human cells and tissues after a compound
Resource: https://ntp.niehs.nih.gov/drugmatrix/

Up-regulated or higher (322):
Rbm39, Atp5f1a, Cstb, Azgp1, LOC120101643, Cbs, Rpsa, Acox2, Ubl4a, Apcs, Timm13, Cept1, Glyatl2, Farsb, Gjb1, Atp5mf, Acat1, Prdx1, C5h1orf210, Crot, Cdc50a, Lamtor2, Sec11c, Ndufb11, Adtrp,
Tmem50a, Otc, Cmbl, Fech, Anpep, Ahcy, Dync1i2, Araf, Ebpl, Selenbp1, Cox7b, HSD3B, Rcbtb2, Apoa2, Cyp1a2, Slc22a1, Cd302, Itih4, Ppp1r3c, Serpina3m, Ldhal1, Snrnp25, Rpl18, C2, Mtr,
Cdh1, Paics, Gdi2, Sdf2l1, Popdc2, Chka, Rps10, Rnf128, Plg, Tmed2, Pacc1, Stap2, Tmem176a, Trim28, Fetub, Ndfip1, Mrps28, Rps15, Mif, Apoo, Tars1, Ltap1, Zfand6, Cyp2e1, Prdx4,
Hmgn1, Ran, Sdhd, Lipc, Rps20, Ivns1abp, Urah, Kynu, Aldh6a1, Vps29, Rps11, Vegfa, Agxt2, Itm2c, C1qbp, Upb1, Pfkfb1, Lyplal1, Stradb, Rpl29, Gabarap, Selenoi, Pigr, Luc7l2, Psmb7,
Asgr1, Cela1, Xylb, Anapc5, Hacl1, Bcap31, Fkbp1a, Ncln, Gchfr, Rps19, Nme3, Ang, Gadd45gip1, Rbbp7, Sec11a, Pdcd6, Dcxr, Ndufb7, Dmgdh, Clta, Fth1, Fabp2, Gck, Tm4sf4, Pgcka1,
Adi1, Arf4, Cpq, Serpind1, Gls2, Adhfe1, Grhpr, Rnase4, Phb2, Ftcd, Fmc1, Mrps30, Dram2, Nnt, Plbd2, Kank1, C5l1, Snx2, Guk1, Ypel3, Ppa1, Asgr2, Mbl1, Auh, Psmb9,
Tarbp2, Mdh2, Cfi, Atp5pb, Tmem256, Selenop, Tceal8, Apoa1, Baat, Uqcrh, Mgst1, Nme2, Rcl1, Proc, Cyb5a, Rida, Nudt4, Vkorc1, Nlrp6, Man1a1, Churc1, Rdh7, Fabp7, Park7, Tfam,
Gtf2h5, Timm23, Hcfc1r1, Tyrobp, Pabir1, Tmem183a, Calm3, Nt5e, Tmbim6, Rarres2, Bag1, Slc19a2, Rps8, Cyp2c11, Atp5f1c, Hadh, Itih3, Tpt1, Rnf5, Dgat2, Prelid1, Nipsnap3a, Ssna1, Avpr1a, Trappc1,
Timm17b, Cpt1a, Clpx, Fcgrt, Rbp1, Rnf130, Slc40a1, Selenoh, Ivd, Nob1, Ndufb8, Lypla1, Ppdpf, Hao2, Ctsf, Atp5mc2, Stmp1, Aifm1, SULT1C1, Spp2, Sult1e1, Lcat, Zfyve21, Pkdcc, Icam1,
Gamt, Taldo1, Plau, Tmem135, Akap4, Rpl6, Fbxo9, Lamtor4, Aadac, Cd1d1, Aadat, Pigu, Serpina7, Uqcrc2, Lhpp, RGD1565889, Vtn, Ndufa5, Chpt1, Fyttd1, Selenof, Pxmp2, Amfr, Mrpl53, Cth,
Hexa, Fmo3, Eef1b2, Nrep, Mrps25, Vrk3, St3gal6, Ethe1, Tram1, Cr1l, Nipsnap1, Mpc1, Kmt2b, Emc3, Abhd2, Bmp1, Pon2, Rpl23, Rpl39, Ndufs2, Gc, Tspan12, Smim14, Chmp5, Spcs3,
Lgals8, Bkgd, Ndufs7, Mrpl41, Sod1, Psmb10, Ugdh, Stmn1, Hsbp1, As3mt, Sdf4, Fahd2a, Mrpl43, Apoa5, Mrps35, Rnd2, Ndufb10, Sod2, Npm1, Acadm, Cdo1, Rnls, Echs1, Scp2, Rpl10,
Grpel1, Carhsp1, Pdia5, Serpina3c, Cmpk1, Vdac3, Acaa2, Mrpl27, Cideb, Cbr4, Stard10, Nit2, Timm10, Gckr, LOC679725, Nudt16l1, Immt, Cyp2a2, Rab29, Pold4, Fmo1, Mtch2

Down-regulated or lower (278):
Abcb11, Abcc6, Abcf1, Abi1, Acaa1b, Acadl, Acads, Acadvl, Acly, Acox1, Acsl1, Acsl4, Acta2, Acy1, Adh1c, Adora3, Akr1c14, Akr1d1, Akr7a3, Alad, Alas2, Alb, Aldh3a2, Apoc1, Apoe,
Arap1, Asic3, Aspg, Tat, Atf3, Atp1b1, Babam2, Bckdhb, Bnip3l, Bola1, Bri3, Bsg, Btbd2, Btg2, C13h1orf115, C17h6orf62-ps1, C18h18orf32, C3, C4bpb, C9, Ca3, Canx, Capn15, Cavin3, Ccl6,
Cd14, Cd36, Cd63, Ces1c, CES5, Chac1, Cisd1, Cisd3, Clu, Comt, Copa, Cops4, Cp, Cpb2, Crat, Creg1, Csad, Csde1, Ctsh, Cul3, Cxcl12, Cycs, Cyp2c22, Cyp2c6, Cyp2f4,
Cyp51, Cyp7a1, Dapk1, Ddx1, Depp1, Dnajc15, Uox, Dnpep, Dpys, Dusp2, Ebp, Eef2, Eif3g, Eif5, Eif5b-ps1, Ephx1, Ephx2, Esd, F5, Faap24, Fabp1, Fasn, Fbxw5, Fmo5, Fos,
G0s2, G6pc1, Gadd45a, Gars1, Gbe1, Gda, Ghdc, Gk, Glod5, Gnmt, Gsta2, Gstm1, Gsta3, Gstt3, Haao, Hadhb, Hmga2, Hmgcr, Hnrnpm, Hp, Hrg, Hsd17b2, Hsd17b6, Hspa5, Hspa8, Hspb8,
Hspe1, Ibsp, Ier2, Inhbe, Inmt, Insig2, Jade1, Jun, Katnbl1, Kcna2, Kctd6, Klf6, Pnp, Lamp1, Lamp2, Laptm4b, Ldha, LOC100125365, Lrp1, Mat1a, Me1, Mgat4b, Mlycd, Mogs, Mrps5,
Msmo1, Mtarc2, Mvd, Myd88, Myh9, Napa, Nedd8, Nfe2l2, Nlgn2, Nomo1, Notch2, Nqo1, Nsdhl, Nudt7, Nupr1, Ola1, Orm1, Osgin1, Pah, Papss2, Pck1, Pdia3, Pdia4, Pdlim1, Pemt,
Pgap6, Pgk1, Pgrmc1, Phlda3, Pitpnb, Pklr, Plaat3, Plekhb1, Plin3, Plk2, Plpp3, Pmvk, Pon1, Ppcs, Prdx2, Prg2, Prlr, Prodh2, Prph, Psma2, Psma5, Psmb3, Psmc2, Psmd4, Psme4,
Pts, Pttg1ip, Rack1, Rai14, Rbm25l1, Rbm8a, Rbpms2, Rdh16, Reep6, Retsat, RGD1309362, RGD1564906, RGD1565157, Rheb, Rnf10, Rpl10a, Rps6, Rrp7a, S100a9, Samm50, Sars1, Sc5d, Scarb1, Sds, Secisbp2l,
Serp1, Serpina10, Serpina3n, Serping1, Serpini2, Shmt2, Slc10a1, Slc22a18, Slc25a20, Slc25a25, Slc37a4, Slc38a2, Slc38a3, Slco2b1, Slpi, Smad5, Sptbn1, Srd5a1, Srm, Srsf11, Stac3, Stat3, Stk10, Sult2a1, Sumo3,
Sypl1, Tacr1, Tbce, Tcp1, Tfrc, Tln1, Tln2, Tmed7, Tmed9, Tmem97, Tmpo, Tnfsf12, Tpsb2, Trnt1, Tsku, Tubb4b, Txn1, Ubqln1, Ugp2, UGT1A6, Ugt2b15, Urod, Uso1, Vps51, Xpo7,
Zfp36, Zfp36l1
